BRD-K90644597
Homo sapiens, Harmonizome dataset LINCS L1000 CMAP Chemical Perturbation Consensus Signatures

Set type: small molecule perturbation
Association: gene-small molecule associations by differential expression of gene following small molecule perturbation
Measurement: gene expression by L1000 assay

Increased expression (244):
TBXA2R, LAMA3, PPP1R15A, TNIP2, P2RX1, LDB2, PRKD2, SLC2A1, SLC2A3, NELFA, CTBP1, MAPK13, DENND5A, ADAMTSL3, RGS5, FZD5, TMEM204, ACKR2, SPRY1, TSC22D2, FLT1, CCDC85C, KXD1, PLSCR4, RNF128,
PHAF1, TLK2, HTN1, ZNF423, DNAJA4, RBMS1, FAM32A, RET, RSRC2, PIH1D1, KLF8, EFNB2, PDGFRB, TINAGL1, TRH, CD34, PEX14, KLF7, DMPK, VPREB1, KBTBD11, SHB, KCNJ15, GTPBP3, GYPC,
EIF4EBP1, KLF2, LETM1, ZBTB43, QDPR, PRG2, MTUS2, CDK14, PCBD1, MAN2B2, DOK4, STARD8, TESMIN, SLC2A9, ANO1, MAPK7, ZBTB7A, HTN3, MKNK2, SOWAHC, MPO, MARK4, SEC61A2, MARCKS, AP3D1,
FES, CEP43, PELI2, HNRNPA3, PLPBP, CLEC11A, MAEA, RTL8C, ZNF444, LRRC32, SLC8A2, PITX2, SH3PXD2A, ABLIM1, CACTIN, ACOX3, KCNJ2, PABPC4, CNNM2, GNL3L, PRTN3, RAPGEFL1, MTMR4, DENND2D, PLIN3,
CTDSPL, POLH, KCNJ14, FRY, AGPS, AVPR1B, LSR, EHD3, VWA1, GNB1, UQCRH, SPTBN1, DDOST, PRUNE2, VCAN, ATP5ME, FAM193B, HOMER2, UNC5B, TBC1D8B, GPI, TICAM1, SPATS2L, SLC8B1, FCAR,
SLC17A9, IER5, GAREM1, KDM4B, SHBG, ARID3A, TUBA4A, CDK5R2, STIP1, TNS3, LSM7, PGRMC1, PLXNA2, PSG7, CAMK2G, MT4, P2RX4, ACVR1B, TPH1, PDE4C, NUP62, EDEM1, LAS1L, ADGRA3, CACNA1D,
ARL6IP4, ERLIN2, ELL, PJA1, P4HB, RPS20, GATAD2A, PFN1, ZNF493, PGBD5, DUSP10, SYF2, MAPRE2, SLC18A1, PGCKA1, CHST1, FGFR1, ABLIM3, TLE1, MTA1, PLS1, UBTD1, KLF6, ART4, RIMBP2,
FAM193A, CCND1, ADGRL2, U2AF2, TAC3, ACTN1, RBM34, NPDC1, STRN4, OPTN, PRDM1, RAB3IL1, NXPE4, PLPP3, SMAGP, NEFM, RPL36AL, NSD2, DEFB1, THSD7A, YWHAH, TBCE, ADGRA2, VPS53, LILRA2,
ABCB1, IER3, SMR3B, HECW1, SEC24C, SLIT2, FLT4, ARHGAP35, MTHFSD, CORO1B, TTC22, SYNGR1, ZSWIM1, KCNA4, SLC5A5, HAO2, KAT7, MAG, SLC28A1, CTSE, AKAP8, MYLK, EIF5, FKRP, DUSP6,
INHBC, MZB1, RGCC, FAM174C, ZNF787, SLC16A2, MYO1D, MUC7, OR2S2, WHR1, OR12D2, PRRG4, ABHD17B, TIE1, SLC75A1, MAP2K2, CARD8, UGT2B28, TMCC1

Decreased expression (263):
CENPM, PEX13, GLO1, NAA11, RAE1, ETF1, DECR1, S100A4, GALR1, GABRP, MIOS, AIMP2, PHF10, CEP55, NCOA4, ATP6V1A, C5orf15, IFNW1, CPVL, POU3F1, MTREX, MRM2, COASY, SRCAP, IRX5,
NAA50, PSMB1, DRG1, SH2D1A, MTMR10, SEC24B, CLSPN, DCLRE1A, GRHPR, YIF1A, H1-2, PANK2, KLHL11, CLASP2, MEPE, ARNT2, POP4, SLC35A3, IL1R1, BCL7A, MRPL35, COQ3, CCN5, ADI1, IFI30,
PRRX1, SLC25A20, CR2, PRUNE1, POLR3K, ACTL8, SLC5A6, USP1, MMP3, SAGE1, SNX13, NPBWR2, PDX1, FASTKD3, OR7A17, ATP6V0E1, KDELR2, PTPRC, HBB, ZNF266, NAPG, SYCP2, ROPN1B, H2BC21, ARFIP1,
PSMA6, CD3G, DOP1A, CCDC33, TECTA, HSDL2, HROB, PARP11, DEK, EMC1, SOHLH2, MYH1, PDCD2, CSN1S1, PSMB2, TM9SF2, DYNLT1, MTHFR, SNRNP27, HLA-DRB6, HOXD13, CITED1, STARD7, RANBP6, NFATC2IP,
PHEX, ST3GAL5, GGCT, ALG6, IFI35, PSMA4, SNHG32, CCR5, NUP155, CLEC10A, POLR2B, TFDP2, RANBP17, SUN1, MOK, KYNU, DLX4, STEAP1, PYGO1, MICA, MARCO, ATP6V0B, RWDD2A, NCR3, PRKD3,
PI15, ZBTB6, HOXB13, ADRB1, GRIK2, GYG2, MARCHF1, TARP, TSPO, MLXIPL, ING2, VAV1, RNASE1, PTGES, EN1, KLRD1, MLX, RGS13, H4C1, MICB, PSME1, BCAS3, VCX2, CBFB, CADM1,
CARD14, CIDEC, PSMB9, CYRIB, HDAC1, ACP5, GTF3C5, ZDHHC4, GPR137B, CYB561D2, IDE, CENPU, NPFFR1, OR11A1, MARCHF6, GFRA2, UFSP2, CD1E, TMEM165, GPNMB, CDC73, THBS4, STAMBP, DNA2, INTS7,
HSD17B1, ADAMDEC1, MAD2L1BP, SLC30A5, LANCL2, SGCB, SC5D, CFAP45, KIRREL1, CSF2RA, MS4A6A, SEPTIN7, BBS4, ADPGK, ST3GAL4, APH1B, PVT1, DNAL4, CBX8, MCTS1, GMFB, SERPINB13, ZBTB14, CCT6B, SMC4,
ATXN7L1, ADIPOQ, CCNA2, TAS2R13, MYO3A, METAP1, PRSS50, NRN1, ZSCAN31, TRAT1, TYROBP, MGST2, CAT, CBX3, H2AC14, NFU1, CDKN2C, CRYGB, CXCR3, PBRM1, EFNB3, TTC9, CCNB1IP1, ODC1, SAR1B,
DNALI1, PPA2, CCR3, TSPAN3, SRF, UBA6, NDST4, SFT2D2, TMBIM4, NELFE, MYBL1, ICA1, ZMPSTE24, IDH3A, ABHD11, ZPBP, SERTAD3, RPS6KA6, PAX9, PREP, SIM2, PALLD, STEAP4, CCR6, MRTFB,
HCCS, HIGD1A, CYB5R4, FOXJ1, RPL10L, TRIM33, MC3R, EXO1, ORMDL2, HACD2, CRYBA1, POLA2, CORO1C
